Organism: Homo sapiens
Source: CM4AI KOLF21J CRISPRi Gene Perturbation Atlas, Harmonizome

Up-regulated genes (242):
COL6A6, AMER2, HEY1, CCDC166, BTN3A3, CABP4, CIMAP1B, GPR83, SPAG9, FANCC, HGD, IQGAP3, PARP3, DCAF6, MFAP3L, HAGH, BCL7B, GPR12, PPP1R9A, CDH2, SYTL4, LOC112694756, DYDC1, BTLA, TMEM184A,
DGAT2, PRR4, GPR150, PAK4, ISL1, GATA4, MYADML2, GFAP, ADRB1, CBLN3, ADH1A, KRT17, PCDHA7, CROCC2, LRRC63, DEFB135, RUNX2, CFAP54, SLC2A2, NDP, ETV3L, CASP4, LRRC56, JAM2, C1orf141,
C2orf81, TMEM121, LAMA4, EPOR, RLN2, TBC1D10C, OR2AT4, INTS10, OR52P1, C1orf232, ABCA9, LANCL2, NT5C1B, TBX3, PHACTR3, TSPAN17, DBX2, CFAP299, TMPPE, TKTL1, SYT9, ZNF575, ACKR3, KCNE1, EBF2,
ORC4, FERMT3, LGALS2, COX6A1, RAD21L1, IHO1, ZNF578, CC2D2B, OR14A16, CMTM2, ZHX2, RAB7B, ZNF98, CERKL, PTGER3, MSC, ENTPD3, RIIAD1, PPP1R27, CCDC197, LZIC, LYPD5, SLC49A3, DMRTA2, GNG13,
INHBE, SIGLEC11, KYNU, CCL27, COG7, LOC124903233, FOXA1, NEUROG3, SQOR, ACOT1, KCTD13, CBR1, NARS1, PPEF2, TPBGL, ARL14EPL, ITPA, AVP, DENND1A, TMEM132D, NPC1L1, RNLS, SMARCC2, PARVG, ESX1,
AGXT2, ABCC2, COL17A1, CYP3A4, STX17, TSSK4, SHC4, CFAP47, AIPL1, SAG, DDX17, ALOX5AP, RGPD3, SPAG6, PLEKHH3, LRRIQ4, CYP26B1, LANCL3, SFTPB, ARHGAP29, OR2AG2, CBY2, SHD, C8orf48, LRTM3,
ALX4, PCDHGA11, RBFOX2, MICU2, BRAP, CCDC63, ZMYND10, ZNF804A, SPDYE6, CTSS, CYP2E1, CPB1, PRSS22, ITGB3, ANKS4B, SCGB3A2, B3GNT8, CNN3, RNF222, CDH5, REC114, NTRK2, LORICRIN, TREX2, AVPR1A,
OR9Q1, POTEE, CIBAR2, TUBB1, SERF1A, TRPM1, TMEM233, RAG1, ZC3H15, MYBPHL, ZNF70, CARNS1, ROM1, CD86, HPX, SMIM31, MAPK8IP2, SERPINB8, PRR29, RGPD5, NPIPB8, TPSAB1, C4orf33, CHAD, MPC2,
CCDC78, TMEM139, CCN6, RPS6KC1, IL1R1, RASGRP2, LRRC71, DNTT, SLC22A11, NOB1, ZFAND6, FBXO40, OR52E4, AGA, CEBPA, IRF5, ADRA1A, C11orf87, HSD17B1, SP5, GOLM2, TRO, UNC13C, NCR3, UBR5,
CDK2AP2, CD27, ADRB2, SERPINI2, SPAG17, PTGER2, TBC1D10A, URAD, IQCN, FBXW9, TTBK1, TNFSF15, MS4A13, CSAG3, ARMH2, TLE7, IRX5

Silenced gene: HNRNPUL2
